# CRCGN015_MCF10A.WT.HP_24H:L23

Organism: Homo sapiens
Source: Harmonizome dataset Carcinogenome Chemical Perturbation Carcinogenicity Signatures
Set type: small molecule perturbation
Association: gene-small molecule perturbation associations by differential expression of gene following small molecule perturbation
Measurement: gene expression by L1000 assay

carbon-tetrachloride 32.77 um perturbation at 24 h in MCF10A.WT.HP (Carcinogenome)

Increased expression (7):
DYRK3, KIF5C, TOPBP1, ACAA1, WIF1, SACM1L, MELK

Decreased expression (20):
NPDC1 CDC20 WASHC4 VDAC1 PSIP1 FOXJ3 PGR P3H3 SZT2 EXO5 OASL ARHGAP22 CLEC2D IFIT2 SFRP4 MMP25 SCG3 HESX1 KPNA5 LEFTY1
